Set: NAAA
Species: Homo sapiens
Database: Harmonizome dataset CM4AI KOLF21J CRISPRi Gene Perturbation Atlas
Description: N-acylethanolamine acid amidase. This gene encodes an N-acylethanolamine-hydrolyzing enzyme which is highly similar to acid ceramidase. Multiple transcript variants encoding different isoforms have been found for this gene. [provided by RefSeq, Jul 2008] (NCBI Entrez Gene Database, 27163)
Set type: gene perturbation
Association: gene-gene perturbation associations by differential expression of gene A following perturbation of gene B
Measurement: gene expression by RNA-seq

Increased expression (244):
NYAP2, RIMBP2, IL5RA, UMOD, ADTRP, KCNJ9, PAX7, ARHGAP36, CSMD3, ASB14, TNFSF13, GPR26, PNMA5, SOX14, VTN, CHRND, GPR55, OR52H1, CABP4, NANOS2, SCGB3A1, GLUD2, ZNF469, TM4SF1, HES5,
TAL1, TCAF2, UNC45B, MYO16, MYO1G, CPLX4, TMC2, ATP1A4, ACY3, ITIH6, TDO2, DEFB105A, MYO9B, SMCO3, BMP3, KCNJ1, ADAMTSL5, PTGER1, ACVRL1, SOWAHB, S100A1, PNOC, HBZ, CRYGB, CRYGA,
BFSP2, TAS2R13, MS4A6A, OR5P3, CPNE8-AS1, PLAAT2, SHISAL1, DEPP1, ESS2, GOLGA6L7, ELFN1, GBP6, EPCIP, ST6GALNAC1, GPR33, STX11, CBY2, H3C15, NOTCH2NLB, DEFB109B, CIMAP1B, SERTM2, CFAP73, MUCL3, CLEC20A,
TUBB8B, CPHXL, STPG3, SPEM2, FMO2, BDKRB2, PELI2, ZIC4, TMEM235, CATSPER1, CBLN3, FCGR2A, NXPE2, ITK, IRF8, CLDN9, RLBP1, GRXCR1, DMBX1, PRKCE, SPATA25, GCSAM, SDR16C5, GDF9, GPR84,
BARX2, PIWIL1, INSRR, MYOC, ESR1, SLC45A2, COL19A1, RHOJ, SHOX, PMP2, SLC22A24, PCDHGB2, DHH, KRTAP5-11, SRRM5, NIM1K, HAMP, GBA3, PLA2G4D, CATIP, PTPN22, SAMD5, KLK5, CALML6, FBXO40,
ZMYND15, FCN3, CMTM5, DNAH10, RGSL1, HSD17B13, WFDC9, SLC6A12, BAHCC1, PAGE4, CLEC4G, PCDHGA2, ENTPD8, TRIM55, GOLGA6A, KLHL41, FOXE3, EHF, MUC13, SERPINB11, KLHL6, EVPLL, BTNL8, DGCR6, CYP2A6,
ALDH3B2, KRTAP13-4, TAS2R41, IL18RAP, HEPACAM, ADAM20, PPP1R3G, HCRT, CNGB1, TMEM156, PSMA2, TAS2R46, ZPBP, R3HDML, PHOX2A, IRX4, SRD5A2, NEUROD2, CEACAM21, TAP1, RP1, DNAH8, MAGEA12, CLCNKA, GDPD3,
LAMP3, APOL1, CHRM1, ANKRD55, ERP27, HLA-DOB, MC5R, PGR, RIBC1, CCDC70, PRAP1, LMX1A, WNT10B, TM4SF19, LAMB4, ESPNL, KCNA2, C9orf57, PNMA8B, DCDC2B, WAS, AHSG, CX3CL1, CFAP141, IZUMO2,
FZD2, CDC14B, CERT1, PXK, IAPP, KY, CREB3L1, MICOS10, GLYATL1B, SLC39A7, FAM156A, CDHR1, MYH14, DDRGK1, APOO, UBR5, HARS2, TMEM52, CCNE2, PIP4K2C, GFOD2, ACSBG1, KCNE5, PDLIM4, RPL26L1,
PHF23, CEP76, ZBED1, RABGAP1L, LY6G5B, H3C8, CARMIL1, SRGAP2B, MMP24, PFKL, ARL17A, DNAJB11, PLPP7, MGA, FASN, DHODH, SLC2A3, GRIP1, RNF182

Decreased expression (123):
- SLC28A1 (solute carrier family 28 member 1)
- TMC3 (transmembrane channel like 3)
- GALR3 (galanin receptor 3)
- ASMT (acetylserotonin O-methyltransferase)
- SERF1B (small EDRK-rich factor 1B)
- CC2D2B (coiled-coil and C2 domain containing 2B)
- PTGES3L (prostaglandin E synthase 3 like)
- TIAM1 (TIAM Rac1 associated GEF 1)
- ELMO3 (engulfment and cell motility 3)
- CYP27B1 (cytochrome P450 family 27 subfamily B member 1)
- FAM110D (family with sequence similarity 110 member D)
- MPP4 (MAGUK p55 scaffold protein 4)
- PTPN5 (protein tyrosine phosphatase non-receptor type 5)
- ADRA1B (adrenoceptor alpha 1B)
- SHISA3 (shisa family member 3)
- EPSTI1 (epithelial stromal interaction 1)
- PLS1 (plastin 1)
- NR4A3 (nuclear receptor subfamily 4 group A member 3)
- TIE1 (tyrosine kinase with immunoglobulin like and EGF like domains 1)
- TPPP (tubulin polymerization promoting protein)
- NXPH3 (neurexophilin 3)
- SLC46A2 (solute carrier family 46 member 2)
- HTRA3 (HtrA serine peptidase 3)
- USP5 (ubiquitin specific peptidase 5)
- CCNQ (cyclin Q)
- DEFB131B (defensin beta 131B)
- CCNP (cyclin P)
- STMP1 (short transmembrane mitochondrial protein 1)
- LOC124903233 (uncharacterized LOC124903233)
- CSP2 (CS pseudogene 2)
- SEMA4A (semaphorin 4A)
- DUSP8 (dual specificity phosphatase 8)
- LY6H (lymphocyte antigen 6 family member H)
- NPPC (natriuretic peptide C)
- TBX22 (T-box transcription factor 22)
- PCDHB11 (protocadherin beta 11)
- CCDC13 (coiled-coil domain containing 13)
- BBS5 (Bardet-Biedl syndrome 5)
- REC114 (REC114 meiotic recombination protein)
- XRN2 (5'-3' exoribonuclease 2)
- VSIG10 (V-set and immunoglobulin domain containing 10)
- MAP3K4-AS1 (MAP3K4 antisense RNA 1)
- SGSM3 (small G protein signaling modulator 3)
- HSPD1 (heat shock protein family D (Hsp60) member 1)
- CEBPA (CCAAT enhancer binding protein alpha)
- TAPBPL (TAP binding protein like)
- KCNS1 (potassium voltage-gated channel modifier subfamily S member 1)
- ZNF221 (zinc finger protein 221)
- HERC4 (HECT and RLD domain containing E3 ubiquitin protein ligase 4)
- KLF4 (KLF transcription factor 4)
- AKNAD1 (AKNA domain containing 1)
- KLK6 (kallikrein related peptidase 6)
- EGR2 (early growth response 2)
- EMILIN1 (elastin microfibril interfacer 1)
- HSD17B8 (hydroxysteroid 17-beta dehydrogenase 8)
- GABRR1 (gamma-aminobutyric acid type A receptor subunit rho1)
- CST1 (cystatin SN)
- C17orf107 (chromosome 17 open reading frame 107)
- SYT5 (synaptotagmin 5)
- DRC7 (dynein regulatory complex subunit 7)
- DDX39A (DExD-box helicase 39A)
- CER1 (cerberus 1, DAN family BMP antagonist)
- WNT4 (Wnt family member 4)
- JPH2 (junctophilin 2)
- ANKRD54 (ankyrin repeat domain 54)
- GNG3 (G protein subunit gamma 3)
- LYPD1 (LY6/PLAUR domain containing 1)
- PROCR (protein C receptor)
- H3C4 (H3 clustered histone 4)
- MYH11 (myosin heavy chain 11)
- RNF166 (ring finger protein 166)
- FANCI (FA complementation group I)
- SNX19 (sorting nexin 19)
- KIF26A (kinesin family member 26A)
- DENND10 (DENN domain containing 10)
- NXPH2 (neurexophilin 2)
- CORO1A (coronin 1A)
- COMMD4 (COMM domain containing 4)
- EEF1A2 (eukaryotic translation elongation factor 1 alpha 2)
- NBDY (negative regulator of P-body association)
- NINJ2 (ninjurin 2)
- LAMA4 (laminin subunit alpha 4)
- ZNF557 (zinc finger protein 557)
- LAMA2 (laminin subunit alpha 2)
- KCTD4 (potassium channel tetramerization domain containing 4)
- KCNQ3 (potassium voltage-gated channel subfamily Q member 3)
- ADI1 (acireductone dioxygenase 1)
- WASHC3 (WASH complex subunit 3)
- PPIE (peptidylprolyl isomerase E)
- HSPH1 (heat shock protein family H (Hsp110) member 1)
- ZNF461 (zinc finger protein 461)
- CKAP5 (cytoskeleton associated protein 5)
- ATP6V1C1 (ATPase H+ transporting V1 subunit C1)
- SLC25A37 (solute carrier family 25 member 37)
- PSMG3 (proteasome assembly chaperone 3)
- MALL (mal, T cell differentiation protein like)
- CRTAC1 (cartilage acidic protein 1)
- RAD9B (RAD9 checkpoint clamp component B)
- STT3A (STT3 oligosaccharyltransferase complex catalytic subunit A)
- CIB2 (calcium and integrin binding family member 2)
- TMEM53 (transmembrane protein 53)
- PHLDB1 (pleckstrin homology like domain family B member 1)
- PSMD11 (proteasome 26S subunit, non-ATPase 11)
- OCLN (occludin)
- MIPEP (mitochondrial intermediate peptidase)
- SKP1 (S-phase kinase associated protein 1)
- PRMT8 (protein arginine methyltransferase 8)
- FLT4 (fms related receptor tyrosine kinase 4)
- PTBP2 (polypyrimidine tract binding protein 2)
- LYPD3 (LY6/PLAUR domain containing 3)
- MAFB (MAF bZIP transcription factor B)
- CDK4 (cyclin dependent kinase 4)
- BRSK2 (BR serine/threonine kinase 2)
- SNX8 (sorting nexin 8)
- RETREG2 (reticulophagy regulator family member 2)
- AP4M1 (adaptor related protein complex 4 subunit mu 1)
- TGFBR3 (transforming growth factor beta receptor 3)
- MDK (midkine)
- SRSF11 (serine and arginine rich splicing factor 11)
- PAN3 (poly(A) specific ribonuclease subunit PAN3)
- TMCC1 (transmembrane and coiled-coil domain family 1)
- CHD8 (chromodomain helicase DNA binding protein 8)
- SYT10 (synaptotagmin 10)
